Organism: Homo sapiens
Source: Harmonizome dataset Tahoe Therapeutics Tahoe 100M Perturbation Atlas
Set type: drug perturbation
Association: gene-drug perturbation associations by differential expression of gene following drug perturbation
Measurement: gene expression by RNA-seq

Increased expression (100):
PKM, TXNIP, FNDC3B, ENO1, DNAJC3, MBNL2, P4HA1, BTBD9, NDRG1, HSPA5, DSPP, CANX, FNDC3A, GBE1, N4BP2L2, CALR, SLC2A1, SRRM2, ASPH, ERO1A, PABPC1, FAT1, BHLHE40, HELZ, SORBS1,
ERRFI1, TTC3, PDIA3, HSP90B1, ARHGAP26, MYH9, GFPT1, SCFD1, CYP3A5, SREK1, TMED2, HYOU1, BNIP3L, PHF3, LDHA, GOLGB1, KDM4C, BCLAF1, UBR2, FTH1, HNRNPA1, COG6, ZNF292, ATP2C2, LPP,
VEGFA, HSP90AB1, TSC22D1, LIMA1, MCTP2, PDIA6, PADI1, SEL1L, YWHAZ, MED13, ADAM10, PCCA, ABHD2, PRRC2C, COPA, AREG, HIVEP3, TM9SF2, PCED1B, BIRC6, DSCAM, RNF145, DNAJC15, EGLN3, ARGLU1,
SSH2, ERCC5, ARFGEF1, CLTC, KIF16B, EEF2, PLSCR2, TM9SF3, GIGYF2, SSR1, RARS1, SCD, RAB1A, SFTPA2, TBPL1, AKAP13, MSI2, SEPTIN9, SBF2, PTPRJ, PACSIN2, FNIP1, SRP54, ARRDC3, COG3

Decreased expression (100):
- TPT1 (tumor protein, translationally-controlled 1)
- HLA-B (major histocompatibility complex, class I, B)
- SPATA13 (spermatogenesis associated 13)
- CHST11 (carbohydrate sulfotransferase 11)
- PTMA (prothymosin alpha)
- EPHB2 (EPH receptor B2)
- EPSTI1 (epithelial stromal interaction 1)
- LMO7 (LIM domain 7)
- PLSCR1 (phospholipid scramblase 1)
- MYO1E (myosin IE)
- GAPDH (glyceraldehyde-3-phosphate dehydrogenase)
- PARP14 (poly(ADP-ribose) polymerase family member 14)
- XAF1 (XIAP associated factor 1)
- EGR1 (early growth response 1)
- RIGI (RNA sensor RIG-I)
- MAP3K5 (mitogen-activated protein kinase kinase kinase 5)
- STAT1 (signal transducer and activator of transcription 1)
- EPS8 (EGFR pathway substrate 8, signaling adaptor)
- MX2 (MX dynamin like GTPase 2)
- IRF1 (interferon regulatory factor 1)
- NCOA7 (nuclear receptor coactivator 7)
- MACC1 (MET transcriptional regulator MACC1)
- MKI67 (marker of proliferation Ki-67)
- ASH1L (ASH1 like histone lysine methyltransferase)
- VCL (vinculin)
- EZR (ezrin)
- TM4SF1 (transmembrane 4 L six family member 1)
- NAMPT (nicotinamide phosphoribosyltransferase)
- HLA-C (major histocompatibility complex, class I, C)
- LOC102724023 (glutamine amidotransferase class 1 domain containing 3B)
- ARHGEF38 (Rho guanine nucleotide exchange factor 38)
- H1-0 (H1.0 linker histone)
- FOXP1 (forkhead box P1)
- NCKAP5 (NCK associated protein 5)
- TJP1 (tight junction protein 1)
- RHOBTB3 (Rho related BTB domain containing 3)
- TMEM62 (transmembrane protein 62)
- NFKBIZ (NFKB inhibitor zeta)
- ITPKC (inositol-trisphosphate 3-kinase C)
- BRCA2 (BRCA2 DNA repair associated)
- ITGA6 (integrin subunit alpha 6)
- NIPBL (NIPBL cohesin loading factor)
- MAP7 (microtubule associated protein 7)
- TOP2A (DNA topoisomerase II alpha)
- HLA-E (major histocompatibility complex, class I, E)
- RNF43 (ring finger protein 43)
- NFE2L2 (NFE2 like bZIP transcription factor 2)
- SP100 (SP100 nuclear body protein)
- HMGB1 (high mobility group box 1)
- CMPK1 (cytidine/uridine monophosphate kinase 1)
- UGGT2 (UDP-glucose glycoprotein glucosyltransferase 2)
- PATJ (PATJ crumbs cell polarity complex component)
- UBE2D3 (ubiquitin conjugating enzyme E2 D3)
- LCN2 (lipocalin 2)
- ANKRD10 (ankyrin repeat domain 10)
- TMSB10 (thymosin beta 10)
- RPS24 (ribosomal protein S24)
- NKD1 (NKD inhibitor of Wnt signaling pathway 1)
- STAT3 (signal transducer and activator of transcription 3)
- RAB11FIP1 (RAB11 family interacting protein 1)
- PAN3 (poly(A) specific ribonuclease subunit PAN3)
- H3-3B (H3.3 histone B)
- YBX3 (Y-box binding protein 3)
- DIAPH3 (diaphanous related formin 3)
- CDK6 (cyclin dependent kinase 6)
- TMC5 (transmembrane channel like 5)
- UBR1 (ubiquitin protein ligase E3 component n-recognin 1)
- ANXA1 (annexin A1)
- IFIH1 (interferon induced with helicase C domain 1)
- DEK (DEK proto-oncogene)
- RALY (RALY heterogeneous nuclear ribonucleoprotein)
- GULP1 (GULP PTB domain containing engulfment adaptor 1)
- PCK1 (phosphoenolpyruvate carboxykinase 1)
- BTG1 (BTG anti-proliferation factor 1)
- NSMCE2 (NSE2 SUMO ligase component of SMC5/6 complex)
- SLC38A1 (solute carrier family 38 member 1)
- CHCHD2 (coiled-coil-helix-coiled-coil-helix domain containing 2)
- MECOM (MDS1 and EVI1 complex locus)
- PARP4 (poly(ADP-ribose) polymerase family member 4)
- EXT1 (exostosin glycosyltransferase 1)
- CLYBL (citramalyl-CoA lyase)
- SDC4 (syndecan 4)
- DDIT3 (DNA damage inducible transcript 3)
- PMP22 (peripheral myelin protein 22)
- CKAP2 (cytoskeleton associated protein 2)
- NAALADL2 (N-acetylated alpha-linked acidic dipeptidase like 2)
- SENP5 (SUMO specific peptidase 5)
- TTC39B (tetratricopeptide repeat domain 39B)
- ZNRF3 (zinc and ring finger 3)
- GPX2 (glutathione peroxidase 2)
- ANKHD1 (ankyrin repeat and KH domain containing 1)
- B3GALT5 (beta-1,3-galactosyltransferase 5)
- SQSTM1 (sequestosome 1)
- LDLR (low density lipoprotein receptor)
- LDLRAD4 (low density lipoprotein receptor class A domain containing 4)
- KLF6 (KLF transcription factor 6)
- CD44 (CD44 molecule (IN blood group))
- SCLT1 (sodium channel and clathrin linker 1)
- PHACTR4 (phosphatase and actin regulator 4)
- RASAL2 (RAS protein activator like 2)

Set: Mozavaptan_COLO 205
Mozavaptan perturbation in COLO 205 cell line (Tahoe Therapeutics)
